Set: MCF7 VELIPARIB 10UM 24H
Species: Homo sapiens
Database: Enrichr library Sciplex Drug Perturbation Signatures 2025
Set type: genes differentially expressed after treatment with a drug or compound
Resource: https://jaspar.elixir.no/

Up-regulated or higher (498):
AAGAB, ABHD2, ACACA, ACAD10, ACBD3, ACTG1, ACTN1, ACTN4, ACYP2, ADAMTS19, ADIPOR2, AGR2, AKAP8L, AKAP9, AMBRA1, ANKRD26, ANKRD28, ANKRD50, ANLN, AP1G1, APBB2, APOLD1, APPBP2, AQR, AREG,
ARFGEF2, ARHGAP26, ARHGAP32, ARID2, ARID3A, ARID4B, ARL6IP1, ARPC2, ARPP19, ASH1L, ATRX, ATXN1, AXIN1, BABAM2, BAZ1A, BCAS2, BCL2L1, BCL2L13, BDP1, BIRC5, BLTP2, BMPR2, BOLA1, BPTF, BRWD1,
BTN3A3, CAND1, CASD1, CASZ1, CCAR1, CCDC12, CCDC137, CCDC170, CCDC186, CCDC47, CCDC6, CCND1, CCNY, CCT2, CD2AP, CDC42BPA, CDC73, CDH18, CELF1, CELSR2, CEMIP2, CENPF, CENPT, CEP350, CERT1,
CHD8, CHLSN, CIAO1, CKAP5, CLASP2, CLNS1A, CLPTM1, CMBL, CMPK1, CNOT1, CNOT10, COA1, COL12A1, COX6C, CRBN, CREB1, CSDE1, CSNK1A1, CTR9, CUEDC1, CXXC5, DAND5, DCAF5, DCAF7, DCDC2,
DDB2, DDOST, DDX27, DDX42, DDX5, DDX54, DENND1A, DENND4A, DHDDS, DHX9, DIS3L2, DLG5, DLGAP3, DMTF1, DMWD, DNA2, DNAAF2, DNM1, DNMBP, DOK7, DPYD, DSCAM, DSPP, DTWD1, DUSP4,
EAPP, ECHDC1, EEA1, EEF2, EFNA5, EGR3, EHBP1, EIF3E, EIF4B, EIF4G2, ELAPOR1, ELOF1, ELP2, EMP2, EPS15L1, ERBB3, ERBB4, ERN1, ESR1, EVL, EXOC4, EXOSC5, FAM222B, FANCC, FBXL5,
FBXW8, FCHSD2, FLNB, FNBP4, FNDC3A, FOXK1, FZD6, FZR1, G3BP1, GABPB2, GALNT1, GANAB, GATAD2B, GFRA1, GINM1, GLCCI1, GLRA3, GNA14, GNAS, GNB2, GOLGA2, GOLGB1, GOLM2, GPD2, GPR160,
GPRC5A, GREB1, GRHL2, GRIK5, GSN, GTF2IRD2B, GTPBP4, H2AC6, H2BC5, H3C4, HBP1, HBS1L, HDGF, HDLBP, HEATR6, HECTD1, HELZ, HERC4, HIF1A, HIPK1, HMGN1, HNRNPC, HNRNPLL, HNRNPR, HSP90AA1,
HSP90AB1, IDS, IGF1R, IGFBP4, ILF2, ILF3, IMMP2L, INPP4B, IQANK1, IQCB1, IQGAP1, IREB2, IRS1, IRS2, ITGAV, ITSN2, IVD, JMJD8, JPT1, JTB, JUP, KANTR, KAT6B, KAZN, KCNK1,
KDM5B, KIF13A, KIF20B, KLF9, KLHDC2, KMT2A, KMT2E, KTN1, KYNU, LARGE1, LARP1, LPGAT1, LPP, LRRFIP1, LUC7L3, MACC1, MAL2, MAML1, MAP3K1, MAP4K3, MAPKAP1, MARCHF7, MBNL1, MCCC1, MECP2,
MED12, MED13, MEGF9, METTL2A, MKI67, MLLT10, MLPH, MNAT1, MON2, MORF4L1, MORF4L2, MPG, MREG, MRPS18B, MSI2, MTF2, MTG2, MTIF2, MTMR4, MTSS1, MXD4, MYB, MYO1E, MYO5C, MYO6,
NAALADL2, NAV1, NCOA1, NCOR2, NDUFAF6, NECAB1, NEDD9, NEK7, NFAT5, NFX1, NGLY1, NHERF1, NME3, NOTCH3, NPNT, NQO1, NRCAM, NRIP1, NT5C2, NUBPL, NUCKS1, NUP214, NXNL2, NXPH1, OSBPL1A,
PABPC1, PALS1, PAPOLA, PARD6B, PARP6, PATJ, PBX1, PCMT1, PDS5A, PER2, PFDN4, PHF20, PI4KB, PIGM, PIK3R1, PIP5K1A, PITPNC1, PKN2, PLEKHB2, POLR2A, POLR3C, PPHLN1, PPIA, PPM1D, PPP1R21,
PPP2R2A, PPP6R1, PRAG1, PREPL, PRPF40A, PRPF8, PRR11, PRRC2C, PTGES2, PTPN1, PTPRG, QRICH1, R3HCC1L, RABIF, RACGAP1, RAD51C, RAN, RANBP17, RANBP2, RAP2C, RAPGEF1, RBM25, RC3H1, RCAN2, RERE,
RERG, REST, RET, RETREG3, RHBDD1, RHPN2, RMND5B, RNASEH1, RNF19A, RNGTT, ROBO1, ROCK1, RPL12, RPL18, RPLP0, RPN2, RPRD1A, RPS2, RPS20, RPS6KB1, RPS7, RPSA, RSBN1, RUNX1, RXRA,
RYBP, S100A14, SACK1B, SAE1, SEC11A, SEC63, SEMA3C, SENP5, SENP6, SERPINA3, SET, SGCG, SH3BP5, SIL1, SIPA1L2, SIPA1L3, SLC24A3, SLC25A2, SLC25A25, SLC25A30, SLC35E1, SLC35H1, SLC39A6, SLC43A2, SLC6A4,
SLC7A2, SMG7, SMIM14, SMIM44, SNX6, SOAT1, SOX4, SPATA13, SPG7, SPRED2, SPTSSB, SRFBP1, SRP54, SRPK2, SRRM2, STK24, SUGP2, SULF2, SVIL, TAB2, TAF1, TAF3, TAF7, TAF8, TALDO1,
TANC2, TAOK1, TASP1, TAX1BP1, TBC1D23, TBC1D5, TBCK, TBL1XR1, TBX2, TEX14, TFAP2C, TFDP2, TJP1, TLK2, TMED10, TMEM131, TMEM165, TMEM9, TMTC2, TOGARAM1, TOM1L1, TOP2A, TP53, TPM1, TRAPPC9,
TRIM37, TRIP11, TTF2, TUFT1, TUT7, UBE2G2, UBE2H, UBE2Z, UBE4A, UBTF, UFL1, UGCG, UGDH, ULK4, UPF3A, USP22, USP32, VGLL4, VMP1, VPS53, VPS72, VSIG10, WAC, WAPL, WDFY3,
WDR43, WDR47, WDR82, WIPF1, XPNPEP3, XPO1, XRCC5, YEATS2, YME1L1, YWHAB, YWHAZ, YY1, ZBTB10, ZCCHC8, ZFAND6, ZFP90, ZFYVE16, ZKSCAN1, ZNF217, ZNF236, ZNF786, ZNF804B, ZNRF3

Down-regulated or lower (498):
ABAT, ABCA12, ABCB9, ABCC5, ABL2, ACSL3, ADAR, ADCY1, ADGRG6, ADGRV1, ADNP, AFF1, AFG2A, AGO2, AHCYL2, AHI1, AHNAK2, AK1, AKR7A2, ALMS1, ANK3, ANKIB1, ANKRD11, AP2M1, APEX1,
ARFGEF1, ARHGEF10L, ARHGEF12, ARID5B, ARL15, ARRDC1, ASAP1, ASS1, ATAD2, ATOSA, ATP2B1, ATP5F1B, ATP5F1C, ATP6V0E1, ATP9A, ATXN7L3B, AUTS2, B2M, B4GALT1, BANP, BAZ2B, BCAS1, BCAS3, BCAS4, BCL9L,
BLVRB, BMERB1, BMP7, BRIP1, BSG, BTBD7, CA12, CACNG4, CADM1, CAMK2G, CAPNS1, CARMIL1, CCNF, CCNT2, CD164, CD24, CD63, CD9, CDK12, CDK13, CDKAL1, CENPB, CENPP, CHPT1, CLASP1,
CLDN7, CLIC4, CLSTN2, CLTC, CMC1, CNKSR3, CNOT6L, COBLL1, COG5, COL18A1, COX4I1, COX8A, CPLANE1, CRYBG1, CTDSP1, CTSD, CUX1, CYBA, DAAM1, DAGLB, DDAH1, DEK, DFFA, DHX29, DHX32,
DIAPH2, DIAPH3, DLC1, DMXL2, DNAJC5, DNM1L, DOCK7, EEF1D, EGFL7, EIF2AK2, EIF3B, EIF3I, EIF4A1, EIF4A2, EIF4G1, EMC7, EMCN, ENO1, ENOX2, EPHB4, ERBIN, ERMP1, ESYT1, ETV6, EXOC5,
EXOC6B, FAM13B, FAM168A, FAU, FBXL17, FBXL20, FBXO42, FBXW11, FBXW7, FCHO2, FGD4, FGF12, FKBP4, FKBP8, FN1, FRMD5, FXYD3, GAB2, GALNT6, GAPDH, GATA3, GFPT1, GLG1, GMPS, GNAQ,
GNGT1, GNPTAB, GPATCH2, GPBP1, GPC6, GPHN, GPR137C, GPS1, GRN, GSE1, GSK3B, GSTCD, GSTK1, HAT1, HDGFL3, HECTD4, HECW2, HELLS, HELZ2, HERC2, HID1, HIPK2, HM13, HNRNPA1, HNRNPD,
HSD17B4, HSDL2, HSP90B1, HSPA4, HSPA5, HSPA8, HSPA9, HSPB1, IFI27, IFI6, IFITM3, IGFBP5, IMMT, INHBA, INSIG1, INTS6, INTS8, ISG15, ITPK1, JMJD1C, KANSL1, KHDC4, KIF11, KMT2C, KRT18,
KRT19, KRT8, KSR2, LAMP2, LARP4B, LGALS12, LGALS3, LGALS3BP, LGR4, LLGL2, LMNB2, LOC112694756, LRBA, LRCH1, LRP1B, LRP6, LTBP1, LUC7L, LYPD3, LYPD6, LYPD6B, MACROD2, MAD1L1, MAML3, MAP4,
MAP7, MAPK14, MARCKSL1, MARF1, MARK3, MAST4, MB21D2, MCM3AP, MCU, MDM2, MECOM, MED12L, MKLN1, MMS22L, MNX1, MRTFA, MRTFB, N4BP2L2, NARS2, NCAPG2, NCKAP5, NCOA2, NCOA3, NDUFS1, NDUFV3,
NHSL1, NIPBL, NLN, NMD3, NPAS3, NPDC1, NPEPPS, NPTN, NSD1, NSMCE2, NUCB1, NUP155, NUP58, OSBPL10, P4HB, PACS1, PANK2, PARD3, PARD3B, PARP14, PARP9, PBX3, PCCB, PCDHB16, PCNT,
PCSK6, PDIA4, PDIA6, PDXK, PEAK1, PGRMC1, PHF14, PHLPP2, PHTF2, PIEZO1, PIP5K1C, PITPNB, PKP4, PLCB1, PLEC, PLEKHA6, PLEKHA7, PLEKHF2, PLK2, PLPP1, PLXDC2, PMEPA1, POGZ, POLR2L, PPA2,
PPDPF, PPIB, PPIC, PPM1E, PPP1R12A, PPP1R13B, PPP2R5E, PPP3CA, PPP4R1, PPP6R2, PRDX5, PRKAR1B, PRKCE, PRKCH, PRKDC, PSMA7, PSMC3, PSMD6, PSMD8, PSME1, PSMF1, PTGES3, PTP4A1, PTPN3, PTPRJ,
PUM2, PXDN, PYGB, RAB10, RAB31, RAB6A, RACK1, RAD51B, RBM5, RC3H2, RCOR1, REEP5, REPS1, RFX3, RFX7, RGS3, RGS6, RIGI, RMND1, RNASE12, RNF149, RNF24, RPL10A, RPL11, RPL15,
RPL30, RPL32, RPL36A, RPL37, RPL7A, RPN1, RPS11, RPS18, RPS24, RPS28, RPS3, RPS6, RPS8, RPS9, RSL1D1, RTF1, RTN3, RTN4RL1, S100A10, SCAF11, SCAI, SCAP, SDK1, SEPTIN9, SERINC5,
SETBP1, SHANK2, SHISA9, SHTN1, SIDT1, SIK3, SIPA1L1, SKIL, SLC25A29, SLC27A4, SLC38A10, SLC38A2, SLC50A1, SLC52A2, SLC9A1, SLMAP, SLTM, SMC1A, SMURF1, SMYD3, SND1, SNRPD2, SNX1, SNX8, SON,
SPAG9, SPATS2, SPPL2A, SRGAP1, SS18L1, SSBP1, SSBP2, SSR1, STARD10, STARD13, STAT1, STAT5B, STAU1, STOX2, STRBP, STRN3, STYXL1, SULT2B1, SUMF1, SYNE2, TAF2, TAMM41, TATDN1, TBCA, TCERG1,
TCF12, TCF7L2, TENM3, TEX2, TGOLN2, THRB, THSD4, TLN1, TMC4, TMED9, TMEM150C, TMEM164, TMEM41A, TMEM64, TMPRSS4, TMSB10, TOM1L2, TPI1, TPST1, TRERF1, TRIM56, TRIO, TRIP12, TRPS1, TSC22D1,
TTC28, TUBB, TYSND1, TYW1B, UACA, UBA2, UBA52, UBAP2, UBC, UBE2B, UBE2E2, UBE2G1, UBQLN1, UBR5, UNK, UPF2, USP9X, VAPB, VCP, VPS13A, VPS13C, VPS13D, VPS41, VTI1A, VTI1B,
WASL, WDR45, WDSUB1, WWC1, WWOX, XBP1, XPO5, XPR1, ZBTB4, ZC3H18, ZCCHC7, ZDHHC12, ZDHHC20, ZER1, ZFAND3, ZFP36L1, ZFP64, ZHX3, ZMYM2, ZMYND11, ZMYND8, ZNF609, ZNFX1
